CPC014 A375 6H-BRD-K22631935-10.0
Homo sapiens, Enrichr library LINCS L1000 Chem Pert

Set type: genes differentially expressed after treatment with a drug or compound
Resource: https://clue.io/

Up-regulated or higher (47):
- DSG2 (desmoglein 2)
- C6orf62 (chromosome 6 open reading frame 62)
- TMEM230 (transmembrane protein 230)
- CYP3A43 (cytochrome P450 family 3 subfamily A member 43)
- DEPDC1 (DEP domain containing 1)
- ITGB3 (integrin subunit beta 3)
- H2AC11 (H2A clustered histone 11)
- APMAP (adipocyte plasma membrane associated protein)
- C1QA (complement C1q A chain)
- NOP14-AS1 (NOP14 antisense RNA 1)
- SPR (sepiapterin reductase)
- BNC2 (basonuclin zinc finger protein 2)
- LPGAT1 (lysophosphatidylglycerol acyltransferase 1)
- MYLK (myosin light chain kinase)
- PNLIPRP2 (pancreatic lipase related protein 2 (gene/pseudogene))
- CDC14B (cell division cycle 14B)
- BIRC5 (baculoviral IAP repeat containing 5)
- ELOVL6 (ELOVL fatty acid elongase 6)
- IFNA2 (interferon alpha 2)
- LOC100499177
- DNAH17 (dynein axonemal heavy chain 17)
- EDA (ectodysplasin A)
- ABCA5 (ATP binding cassette subfamily A member 5)
- LOX (lysyl oxidase)
- C1QB (complement C1q B chain)
- TMEM267 (transmembrane protein 267)
- PRB1 (proline rich protein BstNI subfamily 1)
- CD8A (CD8 subunit alpha)
- CENPS (centromere protein S)
- DTNB (dystrobrevin beta)
- NR2F6 (nuclear receptor subfamily 2 group F member 6)
- BRF2 (BRF2 general transcription factor IIIB subunit)
- GNAI3 (G protein subunit alpha i3)
- ERAP1 (endoplasmic reticulum aminopeptidase 1)
- ARHGEF7 (Rho guanine nucleotide exchange factor 7)
- ASPH (aspartate beta-hydroxylase)
- PUM2 (pumilio RNA binding family member 2)
- CNOT8 (CCR4-NOT transcription complex subunit 8)
- NMT1 (N-myristoyltransferase 1)
- EPHA3 (EPH receptor A3)
- HSPA8 (heat shock protein family A (Hsp70) member 8)
- HLA-DRA (major histocompatibility complex, class II, DR alpha)
- ENPP1 (ectonucleotide pyrophosphatase/phosphodiesterase 1)
- IFI44L (interferon induced protein 44 like)
- RNF128 (ring finger protein 128)
- APEH (acylaminoacyl-peptide hydrolase)
- RARB (retinoic acid receptor beta)

Down-regulated or lower (24):
- ADCK2 (aarF domain containing kinase 2)
- ADK (adenosine kinase)
- AGPAT4 (1-acylglycerol-3-phosphate O-acyltransferase 4)
- AMDHD2 (amidohydrolase domain containing 2)
- ANGPT2 (angiopoietin 2)
- APPBP2 (amyloid beta precursor protein binding protein 2)
- CALY (calcyon neuron specific vesicular protein)
- CARMIL1 (capping protein regulator and myosin 1 linker 1)
- CCNC (cyclin C)
- CDK10 (cyclin dependent kinase 10)
- CHML (CHM like Rab escort protein)
- COL11A2 (collagen type XI alpha 2 chain)
- CRYGC (crystallin gamma C)
- DHX38 (DEAH-box helicase 38)
- DKFZP434A062 (uncharacterized LOC26102)
- DYRK2 (dual specificity tyrosine phosphorylation regulated kinase 2)
- ITFG2 (integrin alpha FG-GAP repeat containing 2)
- ITGA4 (integrin subunit alpha 4)
- NRG1 (neuregulin 1)
- TBPL1 (TATA-box binding protein like 1)
- ZNF783 (zinc finger protein 783)
- ZNF821 (zinc finger protein 821)
- ZNF862 (zinc finger protein 862)
- ZNHIT2 (zinc finger HIT-type containing 2)
